# AB-67-SF89_1uM

Organism: Homo sapiens
Source: Harmonizome dataset NIBR DRUG-seq U2OS MoA Box Gene Expression Profiles
Set type: drug perturbation
Association: gene-drug perturbation associations by differential expression of gene following drug perturbation
Measurement: gene expression by RNA-seq

Dose=1uM (Novartis)

Increased expression (6):
- MORF4L2 (mortality factor 4 like 2)
- APRT (adenine phosphoribosyltransferase)
- PPDPF (pancreatic progenitor cell differentiation and proliferation factor)
- YBX1 (Y-box binding protein 1)
- EIF3G (eukaryotic translation initiation factor 3 subunit G)
- RPS15 (ribosomal protein S15)

Decreased expression (1):
MCM3
